Set: A549 FULVESTRANT 10NM 24H
Species: Homo sapiens
Database: Enrichr library Sciplex Drug Perturbation Signatures 2025
Set type: genes differentially expressed after treatment with a drug or compound
Resource: https://jaspar.elixir.no/

Up-regulated or higher (499):
MYO18A, G3BP2, CACNA2D1, DNM3, CHD9, PDK4, DNM1, SUMO1, GMCL1, CLCN7, DIAPH2, ANXA1, ATAD5, FOXM1, MAP3K5, CLTB, TTC7A, CACUL1, PLCH1, SPTAN1, HIBADH, SRSF4, BRMS1L, CCDC6, WDR70,
ABCC2, XPO6, WDPCP, ABL2, ENO1, PTOV1, BRD4, IP6K2, RNF43, WDHD1, HYOU1, ZSWIM6, VIM, CYBA, SPIDR, PITPNC1, FBXO11, KCTD1, JKAMP, ZFHX3, SET, COX6B1, NFATC3, HSD17B11, VEZT,
P3H4, NUDT5, ABHD2, SMC3, DYNC2I1, PPA2, RDX, GAPDH, TPM1, JAK1, SNRPB, NEMF, PTPN4, KPNA1, RBFOX2, RPL41, COPS6, TBC1D19, VASP, CEACAM6, DHFR, BUB3, ATP9B, BRCA1, CBFB,
SMYD3, PRC1, ACTN4, AGO3, PILRB, ZC3H18, MTA3, MCM4, SHKBP1, SEM1, RNF13, PYGB, NAGK, INO80D, AQR, DTL, NIPA1, UBN1, CNKSR3, NUCKS1, TGOLN2, CTTN, HNRNPA2B1, ETFB, MUC13,
CTBP2, ANKRD26, VPS72, CCDC57, FTL, TNFRSF10A, XPR1, RALGPS2, PDCD6IP, PLA2G4A, TICRR, PRR11, CPNE4, DOCK1, THRAP3, PTMA, CRK, FLII, RHOC, OSBPL10, TSC22D1, HEATR5A, MTUS1, SCO1, KRT18,
EIF3B, PRG2, PSPH, PDE10A, ATP11A, CAPNS1, YWHAB, GORASP2, ECT2, ATP2B1, PLCL2, CALR, STAT1, MORC4, TGFBRAP1, HNRNPC, LDHA, INPP4A, PRPF38B, TARBP1, POLD3, TK1, ITSN2, MAP4K4, GRB2,
MYO5A, KLF12, KIF18B, PAPSS2, DENND4C, SSRP1, APPL1, MASTL, NUMB, PFN1, VPS13C, S100A4, WWTR1, MAP1B, NOVA1, WDR62, GPX2, AGFG1, CD2AP, GOT2, DNMT1, NEIL3, TRAPPC9, RAD21, KIF4A,
EXOC6, CMTM4, HSF1, ARHGAP11B, NDUFS6, LDLR, COLGALT1, ADCY9, ORC4, BUB1, NCAPD2, DCLK2, CPPED1, RPLP2, EIF4A1, CBX5, MELK, SDCCAG8, MMS22L, SUGP2, SND1, ST3GAL2, MAP7, ZNRF3, NEK9,
LMAN2, SPC25, SLC23A1, TEAD1, ANXA2, CXCL5, FMN1, GTF3C1, HNRNPR, BRD2, AFG2A, MTPN, DMXL2, CBX1, ATP5F1A, ANAPC5, ISG20L2, RASAL2, MAML3, IGF2BP1, PRMT3, HNRNPL, UBE3C, ZNF367, RPS12,
ICE2, ABTB3, BCAP31, VPS13A, TOP2A, LSM7, ASPH, PSMD11, PRIM2, BCAR3, SLC25A21, ZZEF1, CNTNAP3, CCNC, SLC25A17, DPP3, KMT2C, SREBF1, CLN6, SCD, FAM107B, NQO1, ALDH3A1, ASAP1, ARFGEF1,
CREBBP, MYO5C, PLD5, AKR1C1, UACA, RINT1, ADNP, GLG1, HEATR1, DKK1, DHDDS, BCAS1, PPIG, EGLN1, RNF10, TCIRG1, CD9, LIN54, SAE1, BTBD7, LTA4H, SULF2, GRIN2D, PTPRM, LRRC59,
RABL6, AFTPH, DNA2, CELF1, SH2D4A, ANXA4, BRIP1, SMU1, EXOC6B, HSP90AB1, ADAM17, ZDHHC3, SMC5, NTRK3, ZSWIM9, H4C3, SEC24B, SSBP1, CFAP44, RBM15, FBXL17, FANCL, CAMSAP2, MTERF1, MSH6,
G3BP1, PLCB4, RHOA, ACOD1, TP63, PCSK7, TUBB, HNRNPA1, ILF3, ADD3, NSD3, CEP192, NUP153, RHBDD2, KDM6A, FAM234A, UBTF, MED13L, METTL15, HEXA, MTHFD1, TBK1, TRIOBP, GRIN2B, UBXN7,
RNF19A, PMEPA1, NOP56, ITGB1, CCDC142, USO1, RTTN, ACSL4, RNF4, HSP90AA1, RRM1, PCNX4, B3GALNT2, UPF2, FARP1, CEP128, PBX1, TUBG1, KIAA1671, GABPB1, RFX7, TMPO, GPR39, NONO, PKM,
STOX2, PDE4D, PLEKHA6, RHOBTB1, MESD, TKT, ZRANB3, FLNB, ANXA5, COPE, MPG, SLC12A2, PHC3, ARL13B, EREG, HNRNPD, UBR4, NCOA6, SYTL2, NT5C3A, MGME1, DCTN4, NUP98, TUT7, NCBP3,
VPS13B, ETV6, ZNF37A, NRP2, IMMP2L, MLEC, EIF1, NR2C2, FAM13B, HDGF, AKR1B10, LMBR1, ZMYND8, EIF5B, LMNA, SRR, RABGAP1, ANKRD30BL, TGIF1, ECPAS, RBBP7, MGST1, TMEM131, KIF14, MAPKAP1,
ASPM, TRAK2, LOC112694756, SETD5, PTPRD, KRT19, MAP3K2, EFTUD2, PRELID1, SLC7A11, SLC25A2, KRT8, EPM2AIP1, RNF130, RCCD1, GLB1, ALG8, ABLIM1, ADAM23, PHTF2, ITGAV, ABCC5, COX4I1, INAVA, FTO,
PSMD14, EEF2, CXXC1, UIMC1, RICTOR, ARHGAP24, SSR2, RPS6KA3, ARPC2, DNAJC2, PDE4B, ZXDC, USP24, TBC1D22A, RESF1, TMEM254, EP300, THSD7A, SLC31A1, PTP4A1, GSTCD, ACTR3, RFX3, NRCAM, CYP24A1,
POLR2L, MZT2B, TMEM135, PLCE1, PDZD8, SRGN, MISP, YIF1B, BRI3BP, RBM10, RANBP3, CLINT1, ANKS1B, SBF2, PTPN11, RNASE3, EVA1C, MARF1, KLF16, RAB29, ERBIN, GSTP1, TNRC18, MYEF2, CYRIB,
CFLAR, PCDHB16, PHGDH, RBL1, TMEM65, RABAC1, LPP, ERC1, ITFG2, CMIP, EFNA5, POLE2, WDR33, INTS7, HIPK2, KPNB1, SLIT3, STAG2, ZNF236, SMCHD1, PARD3, YLPM1, RBM47, E2F3

Down-regulated or lower (500):
AAGAB, AAK1, ABCC3, ABCC4, ABR, ABTB2, ACACA, ACLY, ACTN1, ACTR2, ADRA1B, ADSS2, AFF1, AGAP1, AGTPBP1, AHI1, AHNAK, AHNAK2, AK1, AKAP10, AKAP13, AKT3, AMBRA1, AMFR, ANKIB1,
ANKRD36, ANTXR1, ANXA8L1, AP3B1, APP, APPBP2, ARF4, ARFGEF2, ARHGAP12, ARHGAP21, ARHGAP26, ARHGAP42, ARHGAP5, ARHGDIA, ARHGEF2, ARHGEF3, ARID1B, ARID4B, ARIH2, ARL15, ATIC, ATOSA, ATP13A3, ATP1A4, ATP1B3,
ATP2A2, ATP6V1D, ATRN, ATRX, AUTS2, AVL9, AXL, B4GALT1, BABAM2, BAMBI, BAZ2B, BICC1, BIRC6, BLTP3A, BLTP3B, BLVRB, BTRC, C5, CA12, CACNA1D, CALD1, CAMK1D, CAMKMT, CAPN2, CASP9,
CCND1, CCS, CCT7, CD44, CD46, CDC42BPA, CDC42SE2, CDK12, CDR2, CERS6, CFDP1, CHFR, CHORDC1, CIB1, CLASP1, CLASP2, CLIP1, CLIP2, CLU, CMSS1, COL4A3, COPS3, CP, CPLX2, CPT1A,
CRIM1, CSDE1, CSGALNACT1, CSNK1A1, CSNK2A2, CSTPP1, CUX1, CYP4F3, CYSTM1, DCAF6, DCBLD2, DENND1A, DENND4A, DGCR2, DGUOK, DHRS3, DHTKD1, DIAPH1, DIP2B, DIP2C, DNAJC11, DOCK5, DPP8, DRAM1, DSG2,
DST, DTD1, DTNB, ECE1, EEIG1, EIF3I, EIF4G1, EIF4G2, EIF4G3, ELF3, EML4, EPB41L1, EPC2, EPS8, ERBB3, ERGIC1, ESF1, ETF1, ETNK1, EXOC4, FAF1, FAM135A, FAM168A, FARS2, FBXL2,
FBXL7, FBXW8, FCGBP, FCHO2, FCHSD2, FGB, FGD6, FGFR1, FHIT, FIGN, FN1, FNBP4, FNDC3A, FNDC3B, FOXJ3, FOXK1, FOXK2, FRYL, FTH1, GALNT2, GATAD2B, GCNT2, GCNT3, GDF15, GFPT1,
GIGYF2, GLIS3, GNAQ, GOLGA3, GOLGA4, GOLGB1, GOLM2, GPAT3, GPATCH8, GPBP1L1, GPCPD1, GRAMD1A, GSK3B, HERC2, HIP1, HLCS, HMMR, HSDL2, HSP90B1, HSPA9, IER3, IGF1R, IGFBP3, IGFBP4, IL6ST,
IMMP1L, INTS4, IPO9, IQGAP1, ITCH, ITM2C, ITPRIPL2, IWS1, KATNIP, KCNT2, KDELR2, KDM3B, KDM5B, KEAP1, KIF13A, KIF3C, KMT2E, KPNA4, KRT7, KRT81, KYNU, LAMB1, LANCL1, LAPTM4B, LARP1,
LARP4, LASP1, LATS1, LGALS3BP, LGR4, LIN52, LIPH, LONP2, LPGAT1, LRMDA, LRP10, LRP8, LRPPRC, LRRFIP1, LUC7L, MACF1, MACROD2, MAN2A1, MAP4K3, MAP4K5, MAPK8, MARCHF6, MAST2, MBNL1, MBTD1,
MCTP1, MDM2, MEF2A, MEGF9, MFF, MGST3, MINK1, MKLN1, MLLT10, MLXIP, MPRIP, MRPL13, MRTFA, MSI2, MTHFD1L, MTMR14, MUC5AC, MYCBP2, MYH9, MYO10, MYO1D, MYO9A, NBAS, NBEAL1, NCAPD3,
NCOA3, NCOR1, NCOR2, NDC1, NDFIP1, NEO1, NFAT5, NFE2L1, NFE2L2, NFIA, NINL, NIPSNAP2, NPAS2, NR4A2, NR5A2, NR6A1, NRDC, NRG1, NRP1, NSD1, NSMCE2, NUDC, NUP133, OGDH, OPA3,
P3H2, P4HA1, P4HB, PAPPA, PCBP2, PCDH9, PCED1B, PCGF6, PCNX2, PDE1C, PDE8A, PDIA4, PDIA6, PDS5A, PGRMC1, PHF21A, PI4KA, PICALM, PIK3C2A, PIR, PLCB1, PLD3, PLEC, PLEKHA5, PLEKHH2,
PLIN4, PPHLN1, PPP2R5C, PPP3CB, PPP6R2, PREPL, PRKD2, PROC, PRPF3, PRPF40B, PRSS23, PSMF1, PTBP3, PTGR1, PTK2, PTPRF, PTPRJ, PUM2, QRICH1, R3HDM1, RAB10, RAB1A, RAI14, RANBP10, RBM3,
RBM33, RBM39, RBMX, RGS17, RNF216, RPL13A, RPL15, RPL18, RPL23, RPL35, RPS15, RPS15A, RPS18, RPS24, RPS5, RPS7, RPS8, RPS9, SCARB1, SEC11A, SEC23A, SEC23IP, SECISBP2, SENP6, SEPTIN9,
SERPINE1, SETD2, SETX, SFTPA2, SFXN5, SH3KBP1, SIK2, SIK3, SIPA1L3, SLC22A3, SLC25A13, SLC2A3, SLC35B4, SLC35F5, SLC36A4, SLC38A1, SLC39A11, SLC3A2, SMG1, SMIM14, SNX14, SNX29, SNX3, SP3, SPG11,
SPPL3, SPTBN1, SRBD1, SRC, SREBF2, SRPK1, SRPK2, SRRM2, STK24, STK32B, STK38, STT3B, STX16, SVIL, SYAP1, SYBU, SYNE2, SYNRG, TACC2, TAF15, TANC2, TAOK1, TBC1D8, TBC1D9B, TBL1X,
TCP11L1, TENT2, TFCP2, TGFBI, TGM2, THSD4, TJP1, TLK1, TM4SF20, TMED10, TMEM123, TMEM245, TMOD3, TMTC2, TNFRSF10B, TOGARAM1, TOM1L2, TP53, TP53BP1, TPST1, TPT1, TRA2A, TRIM33, TRIM37, TRIO,
TSLIG1, TTC1, TTC17, TTC19, TXNRD1, UBAP1, UBAP2, UBE2D2, UBE2D3, UBE2G1, UCK2, UHRF2, UNC13A, URI1, USP25, USP34, USP36, USP53, USP8, USPL1, UTP20, UTRN, UVRAG, VGLL4, VKORC1L1,
VMP1, VPS51, VPS53, VPS54, WAC, WAPL, WDR43, WSB1, WWOX, XIAP, XPO1, XPOT, YEATS2, YWHAQ, YWHAZ, ZBTB20, ZBTB4, ZCCHC7, ZDHHC9, ZFC3H1, ZNF148, ZNF292, ZNF507, ZNF609, ZNF791
